Organism: Homo sapiens
Source: Harmonizome dataset LINCS L1000 CMAP CRISPR Knockout Consensus Signatures
Set type: gene perturbation
Association: gene-gene associations by differential expression of gene A following perturbation of gene B
Measurement: gene expression by L1000 assay

Increased expression (250):
LCN2, S100A8, LGALS13, S100A9, HBB, MAL, MNDA, BMP4, FCN1, SSBP2, NTS, PLBD1, CLC, SORL1, SELL, S100A12, CETN2, CD48, PPBP, SYNGR3, CSGALNACT1, CSTA, GCA, DHRS3, CYBB,
RARRES1, RNASE6, CCNA2, RNASE2, NELL2, MDFIC, CES1, CD300A, C5AR1, ANXA3, MAP2K6, GPR183, LTA4H, FCER1A, PBX1, RPS4Y1, CTSS, ARID4A, CASP10, TREM1, PAK1, ANXA1, TCN1, SLC5A6, STEAP1,
ANXA6, BHLHE41, SAMHD1, NEBL, FIS1, NME4, FPR1, ERAP2, NCF2, FGR, MPO, PGD, ASH2L, POLE2, PUF60, MMP12, OLFM4, AQP9, DLGAP5, KRCC1, ALDH3A1, DUOX2, AUTS2, COMMD10, FGL2,
NQO1, MS4A3, ADD3, MAGT1, LXN, TYROBP, ID4, KLK8, BIRC5, AURKB, TADA2A, AZIN1, CXCL8, CFD, GPR65, BMP7, PADI2, THYN1, CLEC7A, ALCAM, NMB, CPVL, HILPDA, WFDC2, ARRB2,
DHFR, CDH3, CCNA1, RAB11FIP1, CD86, KRT13, CLEC4A, GGH, GALNT12, GLIPR1, HPF1, ARHGAP15, SIDT1, RNASE3, KLK6, LILRA2, FCGBP, NUDT21, DDR2, AMD1, PAN2, PI3, CCR1, SERPINB9, DDHD2,
IL2RG, CDCA4, CEACAM5, PTBP3, FABP7, LSM2, CLEC5A, MAGEH1, RHOT1, AGTPBP1, DPYD, FAM171A1, RNASEH2A, ARPC5, GIMAP4, CANX, PRIM1, SEPHS1, SPRR3, SRPX2, ABCG2, TNFRSF1B, NCAM1, NMU, LRRN3,
ARL3, MYBL2, ENO2, KCTD12, ZNF204P, HCRT, ITGB3, HADHA, RNF130, S100A7, ITGAE, IFT52, HSDL2, MUC5AC, SRC, PILRA, LY86, S100B, MLF1, TCEAL1, NRN1, TMEM14B, RAB27A, TSPAN6, PF4,
SYK, TLR1, ALDH5A1, DHRS9, ENTPD1, B3GNT2, FLOT2, ITGAM, AIF1, CCR2, LYZ, CXCR4, SPC25, ADRA2A, TM6SF1, MYO5C, CAND1, CAMK2N1, ATP10B, IQGAP2, LY75, LGALS1, COPS4, CAPG, B3GNT1,
RNF144A, HMBS, TACSTD2, ALDH1A1, TSPAN31, TFDP1, CYP4B1, BCL2A1, NAMPT, COQ2, LGR5, NT5DC2, PSIP1, GPM6A, TMPRSS4, SPARC, ACP6, MUC16, PSRC1, MUC4, LEPR, NUCKS1, TRIM16, UCHL1, SALL2,
PRKDC, NCAPD3, TMOD1, NIPSNAP2, LST1, DEFB1, ZNF652, TNFAIP8, SLC2A4RG, CEP15, MAD2L1, ATP6V1D, ASF1B, AK4, LMNB1, LARS1, BUB1, TPM4, WWOX, MMD, EYA2, LAPTM5, GINS2, PCP4, TMEM231

Decreased expression (248):
KRT14, CXCL14, SPRED2, CDC20, KRT17, DNAJA3, HSPA1A, SLC38A1, IFI27, NNMT, ASS1, SCGB1D2, PERP, APOD, TNFRSF10B, MT1E, MAP7, SLC20A1, OSBPL10, CCL19, NEAT1, DYNLL1, RFTN1, CXCL13, SNAI2,
CXCL9, SLC39A14, DSP, LUM, ECM1, HSD17B2, HMOX1, TES, SCGB2A2, SLC35D1, DUSP5, ISG15, ADIRF, RTN2, RGS16, CDKN1A, MT1G, SCUBE2, TFPI2, H2BC12, TIMP1, CCN3, SERPING1, GPNMB, CRYAB,
AQP3, AMDHD2, MVP, OXA1L, GADD45A, SMPDL3A, TIMP3, RGS13, MET, COL6A2, MAGEA3, CTSA, MAOB, ODC1, RND3, HOXC10, NUPR1, FHL2, COMP, RRAGC, MMP1, SERPINE2, MT1M, VEGFA, MIR22HG,
SIK1, IGF1R, KRT16, SGK1, MT1X, PHLDA2, PLEKHM1, DDAH1, CXCL10, FKBP11, DIPK1A, PMP22, SCRG1, PLXND1, ISG20, GOT1, EIF5B, ADAMTS1, PXDC1, ITPRID2, CAPN2, MTCL1, TAP1, PARP12, VCAM1,
ENTPD4, RABGGTB, TXLNA, ADCY9, SLC30A1, DNAJC12, KRT5, OSR2, C1S, TIPARP, TMEM176B, GNA11, MX1, TENT4A, IL32, CCL21, TIMM22, ZDHHC6, CEL, NFE2L1, DDX21, STK26, COL11A1, DNAJB2, LOXL1,
TGFBR3, CP, MMP11, NOP2, PPP1R3C, INHBA, SCGB2A1, KRAS, RABEP2, MRPS30, MFAP5, C11orf24, PKP1, DAB2, RBPMS, IGF2R, SFN, PRSS23, IFI6, TSPAN4, SWAP70, INPP4B, DRAM1, DUSP7, GLS,
ENPEP, HMGCS1, WASL, MT1F, ARHGEF2, IRF7, IGFBP6, LIMS1, SUGCT, CAV1, COL2A1, CHAC1, PRRC2C, CCN2, SLC16A6, CCNG2, FADS3, PPFIA1, ABCB1, EXT1, MYC, LY6E, PROCR, IFIT1, SLC39A6,
SERPINE1, MT1H, TPP1, MT1HL1, PKD1P1, LAMC2, DUSP6, TNNI2, ADAMTS5, LAMB1, POSTN, ARHGAP29, SH3BGRL3, AIM2, COL3A1, SOWAHC, CYP26B1, PDLIM4, TENT5A, TM4SF1, AMIGO2, VGLL4, DKFZP586I1420, PLAAT3, SASH1,
FNDC3B, STAT1, SLC2A6, MEST, NOTCH2NLA, C1QB, COL15A1, KCNS3, AKAP8L, PLXNA2, CFB, NT5E, ITSN2, STC2, ASPN, PLOD3, MAMLD1, CITED2, CXCL11, HSPB8, FN1, NPY, CTSL, GAREM1, AMOTL2,
SPRY4, MCL1, RETREG2, KLHL41, PPP1R15A, KCNE4, TRIB1, MICAL1, RAB8A, SKIC2, PRKCZ, IER5, JAG1, PLXNB2, MN1, CGA, TAX1BP3, CKM, CHIC2, LRPAP1, PAPSS2, CD72, AKR1C1

Gene set: NEUROD2
neuronal differentiation 2. This gene encodes a member of the neuroD family of neurogenic basic helix-loop-helix (bHLH) proteins. Expression of this gene can induce transcription from neuron-specific promoters, such as the GAP-43 promoter, which contain a specific DNA sequence known as an E-box. The product of the human gene can induce neurogenic differentiation in non-neuronal cells in Xenopus embryos, and is thought to play a role in the determination and maintenance of neuronal cell fates. [provided by RefSeq, Jul 2008] (NCBI Entrez Gene Database, 4761)
Link: https://ncbi.nlm.nih.gov/gene/4761
